Organism: Mus musculus
Source: Enrichr library RNAseq Automatic GEO Signatures Mouse
Set type: genes differentially expressed between conditions of a GEO RNA-seq study

Up-regulated or higher (250):
2210016L21Rik, 5730409E04Rik, Abt1, Acsl5, Actr3b, Ahsa1, Akr1a1, Aldoa, Ankrd46, Anxa11, Anxa7, Apex1, Arpc3, Atp5f1a, Atp5if1, Atp5mc1, Atp5mc3, Atp6v0e2, Atp6v1d, Atp6v1e1, Atp6v1g2, Basp1, BC005624, Bcl11a, Bex1,
Bex2, Bex3, Bhlhe22, Brinp1, C130074G19Rik, C1qbp, C2cd4c, Cacng3, Calb2, Calm1, Calm2, Ccdc177, Ccdc28a, Ccdc3, Ccdc32, Ccsap, Cct7, Cdk17, Cdk5r2, Cdkn2d, Cend1, Cfap298, Cfl1, Chchd2, Chchd6,
Chgb, Chmp2a, Chn1, Clta, Cltb, Cnrip1, Cobl, Cuedc2, Cxxc5, Cyth2, Dctn2, Dctn6, Ddx47, Ddx56, Dffa, Dkkl1, Dap3, Dmap1, Dnaja1, Dnaja2, Dnajb1, Dnajb6, Dnajc30, Dnajc7, Dok5,
Dusp14, Eid2, Eif3g, Emc4, Emd, Eno2, F8a, Fabp3, Fam216a, Fam98b, Fhl2, Fkbp1a, Fkbp4, Frzb, Fxyd7, Gabarapl1, Gabrg2, Gap43, Glyr1, GM20390, Gm8797, Gnl2, Gtf2b, Gtf2f1, Hars1,
Hnrnpa0, Hnrnpa2b1, Hnrnph2, Hnrnpk, Hp1bp3, Ik, Ilf2, Inka2, Ipcef1, Khdrbs3, Klf16, Lamp5, Lancl2, Ldha, Lmo4, Ly6e, Mapk11, Mat2b, Mdh1, Mdh2, Meis3, Morf4l2, Mrpl11, Mrpl15, Mrpl27,
Mrpl41, Mrpl44, Mrps18b, Mrps25, Mtfp1, Myl12b, Myl6, Napg, Ncald, Ndrg3, Ndufs3, Ndufs5, Neurod2, Neurod6, Nme1, Nono, Nrn1, Nsfl1c, Nsg2, Nsmce3, Nt5c, Olfm1, Park7, Pcbp1, Pdcd4,
Pfdn6, Pfn1, Pgk1, Phax, Pim2, Pja1, Pak1, Ccn3, Pnma8a, Poldip3, Polr1g, Ppia, Ppp3r1, Pqbp1, Prcc, Prdm8, Prkrip1, Prrt1, Prrt2, Prss12, Psmb7, Psmc2, Psmc3, Psmd13, Psmd4,
Psmd6, Pspc1, Rap1gds1, Rbmxl1, Rgs4, Rilpl1, Cck, Rnf8, Rnps1, Rps19bp1, Rrp1, Rspo3, Rtf2, Rtn1, Ruvbl1, Cabp1, Sae1, Sart1, Scg5, Schip1, Sdhb, Serbp1, Sf3a3, Sh3bp5, Sh3gl2,
Smap1, Smarcb1, Snap25, Snca, Snrpd2, Snrpd3, Snrpn, Sod1, Spag7, Spin2c, Sprn, Ssu72, Stip1, Stmn1, Stmn2, Stmn3, Stub1, Stx1a, Syp, Tafa1, Tagln3, Tamalin, Tbr1, Tbrg1, Tceal3,
Tceal5, Tceal6, Terf2ip, Thap11, Thoc3, Thumpd1, Thy1, Tmem215, Tmem59l, Tomm34, Tpi1, Tpm1, Tpm3, Tsnax, Ubb, Ube2ql1, Vsnl1, Wasf1, Wbp11, Wbp2, Wrnip1, Ywhab, Ywhah, Ywhaz, Zmat2

Down-regulated or lower (250):
Ezr, mt-Nd6, Lcat, Snhg11, Zcchc24, Mog, Hadh, mt-Atp8, Prr18, Ctdsp1, Phldb1, Cd9, Mobp, Fyco1, Npc1, S100a16, Gpr37, Erbin, Itih3, Lrp4, Sfxn5, Acot11, Emp2, Slc32a1, Sox6,
Lgi4, Tjp2, Sspn, mt-Nd5, Tspan15, Ptgds, Plxnb3, Gja1, Mag, Mbp, Kif1c, Myrf, Acss1, Kif13b, Elovl5, Serpine2, Atp1a2, Scd2, AI464131, Litaf, Hbb-bs, Slco2b1, Epas1, Kif5a, Plekhh1,
Stxbp3, Suclg2, Gjc3, Lrig1, Prex2, Gatm, Vim, Sft2d2, Rassf2, Myo10, Fam234a, Slc29a3, Itih5, Frmd8, Ptpn13, Pacs2, Itprid2, Mlc1, Csf1r, Ntsr2, Arhgef26, Tril, Slc1a2, Efhd1, Slc7a10,
Ptprz1, Gpr17, Ppp1r16b, Vsir, Slc1a3, Atp13a4, Slc4a4, Galnt6, Plpp3, Tlcd1, Slc39a12, Reep3, Apln, Aldh6a1, Ndrg2, H2-T7, Slc6a1, Gad2, Arhgef10, Dlx1, Cdc42ep4, Olfml1, Gab1, Plod1, 2310022B05Rik,
Cst3, Vcan, Qki, Rgs9, Sdc4, Bcan, Usp54, Grid2, Pllp, Smo, Gad1, Ugt8a, Ca2, Abat, Ttyh2, Cxcl14, Gsn, Tst, Slc25a18, Gramd2b, Cnp, Asrgl1, Selenop, Opalin, Cyp2j9,
Gjb6, Pdgfra, Trf, Prelp, Pbxip1, mt-Nd1, Frmd4b, Fads2, Fa2h, Limch1, Rftn2, Mt2, Slc14a1, Pltp, Aqp4, Igdcc4, Prkd3, Phactr4, Mfge8, Myo6, Tns3, Aldh1a1, Ctss, Axl, Ace,
Nwd1, Vtn, Pmp22, Igf2, Sparc, Klk6, Psd2, Cmtm5, Dio2, Megf10, Adamts4, Cers2, Gfap, mt-Nd4, Mtrnr2l7, Cx3cr1, Gstm1, S100a1, Mal, Rfx4, Pcsk6, Kank1, Scd1, Phgdh, Pygm,
Cd82, Fam107a, Enpp6, mt-Co1, Laptm5, Gm29216, Apod, Abhd3, Ednrb, Arpc1b, Cldn11, Csrp1, Gpld1, Fads1, Slc6a11, Tgfa, mt-Nd4l, Agt, Plekhb1, Kcnj10, Olig1, Ermn, Ndrg1, Sox10, Slc6a9,
Itpkb, Timp4, Gldc, Olig2, C1qb, Abhd4, Drd2, Elovl2, Tmem63a, Hepacam, Acsbg1, Klhdc7a, Arsg, Atp2a3, Padi2, Gjb1, Cldn10, Daam2, Paqr8, Zfp36l1, Gltp, Rasl10b, Lpar1, Clic4, Slc12a4,
Apoe, S1pr1, Slc38a3, Notch2, Plxnb1, Dzip1, Dst, Fgfr3, Wipi1, mt-Cytb, Tmbim1, Lhx6, Tmem278, Pon2, Trank1, Bcas1, Plaat3, Gpr37l1, mt-Nd2, Glul, Gpam, Fgfr2, Dnaaf9, Timp3, F3

Gene set: Tagger Swiss Army Knife GSE123420 3
Study: GSE123420
